Gene set: GSE223241_2_v_3_cdkn2a_human
Species: Homo sapiens
Database: Harmonizome dataset RummaGEO Gene Perturbation Signatures
Description: d0 si ctrl cell line hipsc bap human induced pluripotent stem cells differentiated brown adipocytes progenitors control adipogenic differentiation time day 0 3d sictrl vs d0 si cdkn cell line hipsc bap human induced pluripotent stem cells differentiated brown adipocytes progenitors cdkn2a knockdown adipogenic differentiation time day 0 3d sicdkn2a (RummaGEO, )
Study: GSE223241
Link: https://rummageo.com/term-search?q=GSE223241
Set type: gene perturbation
Association: gene-gene perturbation associations by differential expression of genes across RNA-seq samples from NCBI GEO
Measurement: gene expression by RNA-seq

Increased expression (47):
ADAM19 ADAMTS14 APCDD1L ARSI ASS1 C1orf94 CA12 CAMK2N1 CCN4 CDC20 CDK18 CHST3 CILP CKAP2L COL13A1 COL6A3 CXCL12 CYP17A1 DMBT1 DTX4 EXO1 FOXM1 FXYD6-FXYD2 GLIPR2 GPRC5A
GRB10 IFITM10 KANK1 KIAA1614 KIF18B L1CAM LAMA4 LAMC1 MCM5 MKI67 NUSAP1 PALD1 PCDH1 PRSS35 RGS3 RRM2 STK39 SULF2 TMEM171 TREM2 TYMS UBE2C

Decreased expression (54):
- AKAP12 (A-kinase anchoring protein 12)
- AOX1 (aldehyde oxidase 1)
- APOD (apolipoprotein D)
- AREG (amphiregulin)
- BCL2A1 (BCL2 related protein A1)
- BDNF (brain derived neurotrophic factor)
- BMERB1 (bMERB domain containing 1)
- BMP2 (bone morphogenetic protein 2)
- CDH6 (cadherin 6)
- CDK17 (cyclin dependent kinase 17)
- CDKN2A (cyclin dependent kinase inhibitor 2A)
- CLCN3 (Cl-/H+ antiporter 3)
- COLEC10 (collectin subfamily member 10)
- CTNNA1 (catenin alpha 1)
- CXCL1 (C-X-C motif chemokine ligand 1)
- CXCL8 (C-X-C motif chemokine ligand 8)
- DIO2 (iodothyronine deiodinase 2)
- ENC1 (ectodermal-neural cortex 1)
- EPS8 (EGFR pathway substrate 8, signaling adaptor)
- FGF13 (fibroblast growth factor 13)
- GNG11 (G protein subunit gamma 11)
- GRK5 (G protein-coupled receptor kinase 5)
- HPGD (15-hydroxyprostaglandin dehydrogenase)
- IGFBP1 (insulin like growth factor binding protein 1)
- IL11 (interleukin 11)
- IL24 (interleukin 24)
- INSIG2 (insulin induced gene 2)
- LIMA1 (LIM domain and actin binding 1)
- LRP1B (LDL receptor related protein 1B)
- MMAB (metabolism of cobalamin associated B)
- MMP1 (matrix metallopeptidase 1)
- MMP13 (matrix metallopeptidase 13)
- NR4A2 (nuclear receptor subfamily 4 group A member 2)
- PLK2 (polo like kinase 2)
- POU2F2 (POU class 2 homeobox 2)
- PTGDR (prostaglandin D2 receptor)
- PTGS2 (prostaglandin-endoperoxide synthase 2)
- RDH10 (retinol dehydrogenase 10)
- REPS1 (RALBP1 associated Eps domain containing 1)
- RGS4 (regulator of G protein signaling 4)
- RGS5 (regulator of G protein signaling 5)
- SGIP1 (SH3GL interacting endocytic adaptor 1)
- SLC38A1 (solute carrier family 38 member 1)
- STC1 (stanniocalcin 1)
- TAC1 (tachykinin precursor 1)
- TFPI2 (tissue factor pathway inhibitor 2)
- THBS2 (thrombospondin 2)
- TNFRSF11B (TNF receptor superfamily member 11b)
- TNFSF15 (TNF superfamily member 15)
- TPM3 (tropomyosin 3)
- UBE2Q1 (ubiquitin conjugating enzyme E2 Q1)
- VEGFD (vascular endothelial growth factor D)
- YTHDF3 (YTH N6-methyladenosine RNA binding protein F3)
- ZP4 (zona pellucida glycoprotein 4)
